# LJP006 MCF10A 3H-ZSTK-474-10

Organism: Homo sapiens
Source: Enrichr library LINCS L1000 Chem Pert
Set type: genes differentially expressed after treatment with a drug or compound
Resource: https://clue.io/

Up-regulated or higher (93):
AKR1B10, AKR1C2, AKR1C3, AKR7A2, APOD, ARID5B, ARL6IP5, BCL6, BTG1, CARHSP1, CBLB, CCNG2, CD163, CD24, CDKN1B, CDKN2C, CENPU, CHIC2, CHPT1, CIRBP, CLDN3, CP, CPS1, CXCL12, DAAM1,
DEPP1, EFNA1, ENPP1, FAM13A, FKBP5, FOLR1, GBP2, GLUL, GPRC5B, GPX3, GSN, H1-10, H1-2, H2BC8, HBP1, HMGB2, HOXA5, HSD17B11, IDH2, JUP, KLHDC2, KLHL24, KRT7, LXN, MAF,
MAOA, MAP7, MGP, MLF1, NNMT, NR3C1, NUPR1, PDCD4, PDK4, PEBP1, PIK3IP1, PTK2, PTPRF, RARRES1, RBPMS, RGS2, RPS4Y1, RRAS, SAP30, SAT1, SERPINA1, SERPINA3, SERPINF1, SIDT2, SKAP2,
SNX10, SSBP2, SYNE2, TFPI, TGFBI, TLE1, TM4SF1, TMT1A, TNFSF10, TPD52L1, TRPS1, TSC22D3, TUBA1A, TXNIP, VAV3, ZBTB16, ZIC1, ZNF274

Down-regulated or lower (79):
ADGRL2, ADM, ADO, ADORA2B, AKAP12, ASNS, BAG3, BHLHE40, BYSL, CCL20, CCND1, CD74, CDC25A, CEACAM5, CEACAM6, CHORDC1, CHST2, COA1, CXCL8, DDX21, DKK3, DLC1, DNAJA1, DNAJB1, DUSP4,
DUSP5, DUSP7, EGR2, EGR3, EIF4A1, EREG, F3, FKBP11, FOSL1, G0S2, GALNT6, GOLGA8A, GRPEL1, HBEGF, HES1, HMGA2, HMGCS1, HSPA1A, HSPH1, IER3, IL1B, JMJD6, JUN, LDLR, LPAR1,
LRRN3, LUC7L3, MAT2A, MIR22HG, NR4A2, P2RX5, PDGFA, PFKFB3, PHLDA1, PHLDA2, PPIF, PPRC1, RCN1, RPL10, RRS1, SCG5, SDC4, SERPINB2, SLC7A1, SNAP25, SON, SPINK1, SPRR3, SPRY2, SRRM2,
SRSF2, TOP1, TUBB2A, WFDC2
